Gene set: CPC006 JHUEM2 6H-BRD-A36630025-0.35
Species: Homo sapiens
Database: Enrichr library LINCS L1000 Chem Pert
Set type: genes differentially expressed after treatment with a drug or compound
Resource: https://clue.io/

Up-regulated or higher (64):
HTR5A, NEU2, P2RY2, PRDM2, AKR1B1, ELAVL2, KRT38, PRPF18, HUNK, GDF10, CD40, IMPG1, PID1, CACNA1I, EDEM3, LEPR, UBAP2L, KAZN, CYP1A2, FZD9, PKP3, RTN3, CD80, IDH3A, TNK2,
CA3, PPP1R7, CBLL1, COPZ2, AAGAB, DDB2, NPR1, ITPK1, P2RY14, GPHN, OGFRL1, GNAI3, KIF18B, ADCY9, FOXN3, ATP6V1E1, HADHA, HSPA13, NOX4, ST3GAL5, KDM4A, RBCK1, NR4A3, DUSP6, CCNF,
ITGA4, ENC1, PCLAF, TBC1D1, COPZ1, DICER1, OLFML2B, SYTL2, MTCL1, TCP10L3, LOXL1, DDX28, CARMIL1, CGA

Down-regulated or lower (75):
- ACVRL1 (activin A receptor like type 1)
- ADAM28 (ADAM metallopeptidase domain 28)
- ADAMTS2 (ADAM metallopeptidase with thrombospondin type 1 motif 2)
- ADGRE5 (adhesion G protein-coupled receptor E5)
- AMIGO2 (adhesion molecule with Ig like domain 2)
- AMMECR1 (AMMECR nuclear protein 1)
- ARFIP2 (ARF interacting protein 2)
- ARID3B (AT-rich interaction domain 3B)
- ARID4B (AT-rich interaction domain 4B)
- ATP2C1 (ATPase secretory pathway Ca2+ transporting 1)
- ATP5PB (ATP synthase peripheral stalk-membrane subunit b)
- ATP9A (ATPase phospholipid transporting 9A)
- BABAM2 (BRISC and BRCA1 A complex member 2)
- BBX (BBX high mobility group box domain containing)
- BTG3 (BTG anti-proliferation factor 3)
- C6orf47 (chromosome 6 open reading frame 47)
- CACNG5 (calcium voltage-gated channel auxiliary subunit gamma 5)
- CALB2 (calbindin 2)
- CALML5 (calmodulin like 5)
- CAMSAP1 (calmodulin regulated spectrin associated protein 1)
- CCDC40 (coiled-coil domain 40 molecular ruler complex subunit)
- CCNC (cyclin C)
- CEP85 (centrosomal protein 85)
- CHRD (chordin)
- CIB2 (calcium and integrin binding family member 2)
- CLOCK (clock circadian regulator)
- COG7 (component of oligomeric golgi complex 7)
- COMT (catechol-O-methyltransferase)
- COPS8 (COP9 signalosome subunit 8)
- CRHR1 (corticotropin releasing hormone receptor 1)
- CTNND1 (catenin delta 1)
- CYB5B (cytochrome b5 type B)
- DENR (density regulated re-initiation and release factor)
- DHRS9 (dehydrogenase/reductase 9)
- EDA (ectodysplasin A)
- EGOT (eosinophil granule ontogeny transcript)
- EGR1 (early growth response 1)
- EGR4 (early growth response 4)
- EID1 (EP300 interacting inhibitor of differentiation 1)
- EIF1B (eukaryotic translation initiation factor 1B)
- ESRRA (estrogen related receptor alpha)
- EXTL1 (exostosin like glycosyltransferase 1)
- FANCI (FA complementation group I)
- FERMT2 (FERM domain containing kindlin 2)
- GGCX (gamma-glutamyl carboxylase)
- GIT2 (GIT ArfGAP 2)
- GJD2 (gap junction protein delta 2)
- GNA11 (G protein subunit alpha 11)
- GPRASP3 (G protein-coupled receptor associated sorting protein family member 3)
- H2BC11 (H2B clustered histone 11)
- IFNA2 (interferon alpha 2)
- IL13RA1 (interleukin 13 receptor subunit alpha 1)
- IL4R (interleukin 4 receptor)
- ILK (integrin linked kinase)
- KIAA0753 (KIAA0753)
- LINC00574 (long independently transcribed non-coding RNA 574)
- LINC01558 (long intergenic non-protein coding RNA 1558)
- MAPKAPK5 (MAPK activated protein kinase 5)
- NALF2 (NALCN channel auxiliary factor 2)
- PDHX (pyruvate dehydrogenase complex component X)
- PHC1 (polyhomeotic homolog 1)
- POU2F1 (POU class 2 homeobox 1)
- PPIG (peptidylprolyl isomerase G)
- PRKACA (protein kinase cAMP-activated catalytic subunit alpha)
- S100A6 (S100 calcium binding protein A6)
- SGCB (sarcoglycan beta)
- TFDP1 (transcription factor Dp-1)
- TSEN2 (tRNA splicing endonuclease subunit 2)
- VAT1 (vesicle amine transport 1)
- ZNF783 (zinc finger protein 783)
- ZNF79 (zinc finger protein 79)
- ZNF862 (zinc finger protein 862)
- ZNHIT2 (zinc finger HIT-type containing 2)
- ZNHIT3 (zinc finger HIT-type containing 3)
- ZNHIT6 (zinc finger HIT-type containing 6)
